adenosine phosphate
Homo sapiens, DSigDB

Evidence: expression signature from Connectivity Map microarrays

Down in HL60 cells (2):
- BCL11A (BCL11 transcription factor A)
- SYNCRIP (synaptotagmin binding cytoplasmic RNA interacting protein)

Up in HL60 cells (10):
PTGS2, LINC00273, ADM, PHLDA1, HMGCS1, CXCL8, CD86, RGS1, CCNE2, FTH1

Down in MCF7 cells (11):
- ACTR2 (actin related protein 2)
- CLIC4 (CLIC family member 4)
- CPT1A (carnitine palmitoyltransferase 1A)
- DHX9 (DExH-box helicase 9)
- H3C10 (H3 clustered histone 10)
- NFAT5 (nuclear factor of activated T cells 5)
- PRP4K (pre-mRNA processing factor kinase PRP4K)
- RRN3 (RNA polymerase I transcription factor RRN3)
- RRN3P1 (RRN3 pseudogene 1)
- RRN3P2 (RRN3 pseudogene 2)
- SCARB2 (scavenger receptor class B member 2)

Down in PC3 cells (4):
- ATXN7L3B (ataxin 7 like 3B)
- PEG10 (paternally expressed 10)
- FAM131A (family with sequence similarity 131 member A)
- LINC00273 (long independently transcribed non-coding RNA 273)

Up in PC3 cells (10):
MAP7, DMBT1, AREG, S100P, PTHLH, GPRC5A, STC1, CD55, PTGS2, PTGES
